# Rna-Seq Undifferentiated Differentiated Sh-Sy5Y GSE74886 1

Organism: Homo sapiens
Source: Enrichr library RNAseq Automatic GEO Signatures Human
Set type: genes differentially expressed between conditions of a GEO RNA-seq study

Up-regulated or higher (250):
ARHGAP26, SLC22A17, BP-21264C1.1, FNDC4, C12orf76, MSMO1, CACNA1D, DPYSL3, DKK3, BASP1, VAT1, HMGCS1, GABARAPL1, JAKMIP1, CLU, NDRG4, TSPAN2, SAMD4A, SERINC1, MGAT4A, TRIL, GPR85, GNG2, LHX9, ADD3,
IGF2, PGM2L1, SCG2, VGF, SLC9A7, ACTN1, STARD4, SARAF, CLIP2, TUBA1A, RAB6B, CELF3, TMEM38A, TRIB2, ARL8A, NTRK2, SLC8A1, PXDNL, SCOC, ANKRD30BL, SNX18, XPNPEP1, DLG2, TGFB3, MT-CO1,
FGF1, SPTB, MLLT11, SEPTIN4, NMNAT2, SNCA, YPEL5, TIMP3, GNAS, MT-ND4, STMN2, ZDBF2, TSPAN7, UFM1, CREM, DYNLT1, SGIP1, EPAS1, MT-ND5, SCD5, DOCK9, ZNF277, LGALS3, SLC7A14, ATP8A1,
SCN2A, SEL1L3, SEPTIN6, BMP7, KIF1A, RTN1, ECEL1, TMEM63B, DKK2, PLCB1, FRRS1L, SNAP25, OLFM1, TUBB2A, TNFRSF10B, TNNT1, PLD3, PTPRN, PPP2R5B, MAP6, SPTBN4, LGALS1, OBSCN, SAT1, NEUROG2,
DCTN2, FDFT1, GADD45A, TMEFF1, FKBP1B, STN1, TAGLN2, RAB27B, CACNA2D3, KIF5A, NEBL, GNG3, L1CAM, HS6ST2, ANXA2, TNNI3, LEPR, PHLDA1, PPP2R5C, SLC44A2, CEP70, HS3ST2, WIPI1, KIF5C, RPL27,
TPPP3, ADAMTS6, NCAM2, GPRASP1, JAG1, DUSP10, KCNB1, UTRN, AGPAT4, GRIP1, IGBP1, FDPS, AKT3, CYP51A1, RABAC1, NPTX2, RARB, ARHGAP36, MAOA, CREB5, BEX2, MCAM, ELAVL2, CD9, TEX9,
PLPPR3, KCNMB4, SULT1C4, NFASC, SOBP, TNFRSF19, UBC, JUND, PTGFR, EYA1, COL6A2, APLF, DNER, TMSB4X, PTPRM, ABTB3, GPC3, H1-0, STX3, DISC1, SLC39A10, FADS3, ACADVL, AQP1, DRD2,
SPOCK1, VEGFA, GOLGA2, ZCCHC12, PLK2, MMP15, BSCL2, STMN4, SGSM3, FEZ1, ATXN1, PPFIA3, SMIM14, CYP3A5, FAM114A1, RP5-1187M17.10, TXNIP, LOXL2, CSRP2, SYT2, GPR155, RHOC, CDKN1A, PLLP, CORO2A,
CCDC90B, SEMA3A, SEC61A2, PFKP, SYT11, FMN1, DNAH14, GAP43, VASH1, DUSP3, MAPT, JUN, AGTPBP1, TCEAL7, NELL2, GALNT6, MDK, SYT13, PMP22, NRG1, CADPS, CGNL1, TFRC, CLSTN3, NCAM1,
FAT1, RHOU, ARL6IP5, RUFY3, NOS1, RUSC1, CLSTN2, ALDH1A3, DLK1, CACNA1B, ALK, SERINC2, KBTBD11, KLF7, PMEL, OPTN, P4HA2, ARPC1B, RAB3B, TSC22D1, RAB3IP, DCLK1, ZNF204P, PKD1, RHOQ

Down-regulated or lower (250):
ABCD2, ABCE1, ABLIM1, ACTG1, ADAM12, ADAMTS19, ADAMTS9, ALG14, ANLN, ARHGAP11A, ASPM, ATAD2, BAZ1A, BAZ1B, BCAT1, BCLAF1, BIRC5, BLM, BRCA1, BRIP1, BUB1B, C7, CACNA2D2, CALR, CBX5,
CCAR1, CCNB1, CCT5, CDC42EP3, CDC45, CDC6, CDCA7L, CENPE, CENPF, CEP44, CHD3, CHGB, COLEC11, CYB561, DBF4, DBH, DDX18, DHX9, DKC1, DKK1, DNMT1, DTL, EGFR, EIF4G2, EIF5,
ENO1, EPB41, ESRRG, EXO1, EZH2, FAM167A, FAM222A, FANCI, FEN1, FKBP4, FLNA, FLRT3, FRAS1, FRMD3, FUBP1, G3BP1, GALNT13, GAREM1, GATA2, GEN1, GNG11, GPATCH4, GRK3, GSE1, GTF2I,
H1-5, H2AC11, H2AC12, H2AC14, H2AC16, H2AC21, H2AC4, H2AC8, H2BC10, H2BC13, H2BC14, H2BC18, H2BC7, H2BC8, H2BC9, H3-7, H3C13, H3C14, H3C15, H3C2, H3C3, H4C13, H4C2, H4C3, H4C5,
H4C8, HDAC9, HDGF, HEATR1, HELLS, HMGB1, HMGB2, HMGN2, HNRNPA2B1, HNRNPDL, HNRNPH1, HNRNPK, HNRNPL, HNRNPM, HNRNPR, HNRNPU, HSP90AA1, HSP90B1, HSPA5, HSPA8, HSPD1, HYOU1, ID2, ISOC1, ITGA9,
KCNJ8, KIF11, KIF15, KIF20A, KIF20B, KIF21A, LGR5, LMNB1, LMNB2, LRRN3, LYAR, LYN, MAGI1, MAP3K1, MARCHF11, MAT2A, MATR3, MCM10, MCM2, MCM3, MCM4, MCM5, MCM6, MCM7, MDN1,
MKI67, MMP16, MMP2, MTHFD1, MYC, NASP, NCAPD2, NCAPD3, NCAPG, NCAPH, NOC2L, NOC3L, NOP14, NOP56, NRCAM, NUCKS1, NUCLEOLIN, PARP1, PCDH9, PCOLCE, PDE4D, PDGFRA, PDIA4, PHIP, PLCXD3,
PLXNA1, PLXNA2, PLXNA4, POP1, PPIA, PRKCA, PRKD3, PRKDC, PROX1, PRSS12, PTBP1, PTMA, PTN, PUS7, PXDN, RANBP1, RBM25, RBM39, RCC1, RCC2, RIF1, RORB, RP11-673C5.1, RPH3A, RRM1,
RRM2, SDC2, SERPINH1, SF3B1, SF3B3, SFPQ, SGK1, SKP2, SLC6A2, SLC7A2, SMAD9, SMC4, SNAP23, SPAG5, SRRT, SRSF1, SRSF2, SRSF3, SRSF6, SRSF7, SSH2, SSRP1, STRA6, SYNCRIP, SYNE2,
SYNPO2, SYT4, TBX3, TCF12, TFPI2, THOC1, TLN2, TMPO, TMT1A, TOP2A, TPM1, TPP2, TPX2, TUBA1B, UBTF, UHRF1, UMPS, UNC5B, UTP20, VDAC1, WWC2, ZNF207, ZNF638, ZNF704, ZWINT

Study: GSE74886
